# CPC006 SW948 6H-teniposide-1.25

Organism: Homo sapiens
Source: Enrichr library LINCS L1000 Chem Pert
Set type: genes differentially expressed after treatment with a drug or compound
Resource: https://clue.io/

Up-regulated or higher (43):
- KLK13 (kallikrein related peptidase 13)
- WFDC8 (WAP four-disulfide core domain 8)
- SYNRG (synergin gamma)
- HTR5A (5-hydroxytryptamine receptor 5A)
- PMP22 (peripheral myelin protein 22)
- BTD (biotinidase)
- CDC14B (cell division cycle 14B)
- LPAR2 (lysophosphatidic acid receptor 2)
- LMO4 (LIM domain only 4)
- L1CAM (L1 cell adhesion molecule)
- ID3 (inhibitor of DNA binding 3)
- ITGB3 (integrin subunit beta 3)
- ACTL7A (actin like 7A)
- CILP (cartilage intermediate layer protein)
- APOA1 (apolipoprotein A1)
- HUS1 (HUS1 checkpoint clamp component)
- ITGA2B (integrin subunit alpha 2b)
- CEP72 (centrosomal protein 72)
- BNIP3 (BCL2 interacting protein 3)
- MYO10 (myosin X)
- ANKRA2 (ankyrin repeat family A member 2)
- EID1 (EP300 interacting inhibitor of differentiation 1)
- IL21R (interleukin 21 receptor)
- EPS8 (EGFR pathway substrate 8, signaling adaptor)
- NPBWR2 (neuropeptides B and W receptor 2)
- ITCH (itchy E3 ubiquitin protein ligase)
- IL16 (interleukin 16)
- WSB1 (WD repeat and SOCS box containing 1)
- PRNP (prion protein (Kanno blood group))
- PNP (purine nucleoside phosphorylase)
- LDB3 (LIM domain binding 3)
- ORC1 (origin recognition complex subunit 1)
- ANGEL2 (angel homolog 2)
- TLE6 (TLE family member 6, subcortical maternal complex member)
- ID4 (inhibitor of DNA binding 4)
- BBIP1 (BBSome interacting protein 1)
- APOE (apolipoprotein E)
- CCL17 (C-C motif chemokine ligand 17)
- PPIC (peptidylprolyl isomerase C)
- ICAM2 (intercellular adhesion molecule 2)
- DOCK6 (dedicator of cytokinesis 6)
- HTR2C (5-hydroxytryptamine receptor 2C)
- UBE2A (ubiquitin conjugating enzyme E2 A)

Down-regulated or lower (43):
ABHD5, ACO2, ACOX3, ADGRB3, ADM, AKAP13, AMZ2, AP3S2, ARHGAP25, ASB1, ATP4A, BAD, BCAT1, BCL2L10, BLOC1S1, BTBD3, CACNB1, CALM1, CCL18, CCL5, CCR9, CDKL5, CNTLN, COL5A1, DAXX,
DDX17, DNAH3, EGFR, EHMT1, ERBB3, FTSJ1, GTSE1, GUCY1B1, HESX1, HROB, IKBKE, MYL9, PAGR1, PSME2, RAB11B, REG1CP, STAT5B, ZNF862
